Organism: Homo sapiens
Source: Harmonizome dataset NIBR DRUG-seq U2OS MoA Box Gene Expression Profiles
Set type: drug perturbation
Association: gene-drug perturbation associations by differential expression of gene following drug perturbation
Measurement: gene expression by RNA-seq

Increased expression (27):
IL18, TIMP1, ITGB5, SSR3, TGM2, ATP6V0B, TM4SF1, UBC, APOBEC3B, PIH1D1, RNF145, RPS17, MYL2, MT2A, B4GALT5, CD63, CAMK2N1, PSMB3, LPCAT1, SSR4, KISS1, A2M, GLRX, RPS23, SCG5,
HMGA1, CTSB

Decreased expression (102):
SCD, FDFT1, CLPTM1L, DHCR7, KRT75, MSMO1, TPM1, AP1M2, EDN2, PDLIM1, ERG28, ACTG1, TAGLN, CD70, PFDN1, PIP4P1, TMSB4X, CPA4, GALNT17, INSIG1, ACKR3, RIC8A, SH3D19, HSPB1, CNN1,
POTEF, RHOB, CUL4B, FSTL1, HMGCS1, TUBB2B, SPTAN1, MUSK, SLC12A7, MTCH1, HES6, JPT2, CLU, FDPS, ZFAND3, TRIM16, PRAME, KRT81, CNDP2, PCYT2, MVD, NPPB, SMOX, KDM1A, QPRT,
UBL7, DBI, WNT11, BCL2L11, REXO2, HNRNPA2B1, ZNF609, LMBR1, CCNE1, PRC1, GLI2, CTSL, JUND, TFDP2, ZNF529, PTPN11, SREBF2, TRAIP, PLK2, TSPAN14, CENPM, PRDM2, DNAJB1, ELAVL1, FADS2,
KRT17, MAB21L4, TMEM97, TLN1, VPS18, VPS52, GPRC5A, OGDHL, ARF1, SUV39H1, SCFD2, ESYT1, GLIPR2, SFXN1, MON1B, NXN, SIRAL2, ZNF580, FBXO7, SORBS3, CALB2, PDZD2, RBP1, KRT80, ARPIN-AP3S2,
TAGLN2, CYB5A

Set: BF-49-IA57_1uM
Dose=1uM, N-Hydroxyphthalimide, Ribonucleoside-Diphosphate Reductase Inhibitors targeting RRM1, GABRA1, RRM2 (Novartis, 10665)
Link: https://pubchem.ncbi.nlm.nih.gov/compound/10665
